Gene set: Liver RNA M44 Module (Floralwhite) PMID26900923
Species: Mus musculus
Database: Enrichr library HDSigDB Mouse 2021
Study: PMID:26900923
Set type: gene signatures collected for Huntington's disease research
Resource: https://www.hdinhd.org/

Genes (93):
Acrbp, Adam1a, Adig, Alkbh1, Ankrd33b, Aoc2, Arl9, Avil, Bfar, Bud13, C1qtnf12, Cabyr, Cbll1, Ccdc74a, Cdh24, Chad, Chrna9, Col11a2, Col7a1, Cpt1b, Cramp1, Crip3, Ctcfl, Ctxn1, Cybc1,
Cyp27b1, Dido1, Dnase1l2, Dnd1, Doc2a, Dok3, Dpf2, Dusp8, Efnb3, Espnl, Fam161b, Fam53b, Fbf1, Fbxl22, Gcnt7, Gdf9, Gtse1, Gzmm, Hspa1a, Kcnd1, Lag3, Med26, Mrm1, Nat14, Nfya,
Niban3, Noxred1, Nrip2, Opn3, Pofut4, Pogz, Ppp1r10, Prkab2, Rac3, Rbm18, Rbm3, Rtbdn, Scaf4, Scarf1, Sez6l2, Sh2d5, Slc23a3, Slc27a3, Spag8, Spata2, Stkld1, Tas1r2, Tas1r3, Tent5c, Tesmin,
Thap2, Tigd3, Tmem25, Tra2a, Trim25, Trmt10b, Trpv1, Ttf1, Ttll3, Ubap1l, Utp23, Ythdc1, Ythdf2, Zbed4, Zglp1, Zmym1, Zmynd10, Zscan29
